resveratrol-662
Homo sapiens, Harmonizome dataset CMAP Signatures of Differentially Expressed Genes for Small Molecules

Set type: small molecule perturbation
Association: gene-small molecule associations by differential expression of gene following small molecule perturbation
Measurement: gene expression by microarray

Increased expression (99):
MBNL2 SPEG IL11 IKZF1 IVNS1ABP SLC7A11 CD82 MMP14 DPP4 CROT CEP68 PELI1 MAP4 H3C8 GADD45A DUS2 DNAJB9 IFI30 PNPLA4 INSIG1 USF2 CLCN7 CITED2 SQSTM1 CIAO1
H2BC8 ATF3 ZSCAN18 COQ4 CCN2 PDCD4 ITM2B LRRC1 GADD45B PTCD2 EFNB3 PMAIP1 GNA12 ZNF91 ATG13 SNAPC5 BICD2 NGLY1 SAT1 RNFT2 DNAJC24 PDK2 LUZP1 RARG KPNA1
CCNG2 BCCIP ASNS MPPE1 ACAA2 SUZ12P1 CD24 MYL4 SHFL CHMP6 ABHD3 NEAT1 ZFP36 NPAT RAB27A CHAC1 JRKL L3MBTL1 ATF4 SOAT1 LIPT1 CDC6 XYLT2 MAPK13 MOAP1
SEPHS1 KLHL24 ZNF184 SLC2A6 BDH2 AKAP13 GMPPB ASMTL SORBS3 RAP1GAP E2F1 FAF2 RNF41 NDRG2 RANBP17 N4BP1 GRM4 SIK2 CCDC85B SCD MBD1 HERPUD1 HINFP HIVEP3

Decreased expression (100):
- TSHB (thyroid stimulating hormone subunit beta)
- PRDM11 (PR/SET domain 11)
- TTR (transthyretin)
- PGAP4 (post-GPI attachment to proteins GalNAc transferase 4)
- TUT7 (terminal uridylyl transferase 7)
- DIP2A (DIP2 acetate--CoA ligase A)
- SCN1B (sodium voltage-gated channel beta subunit 1)
- RPUSD2 (RNA pseudouridine synthase domain containing 2)
- GNB3 (G protein subunit beta 3)
- VIPR1 (vasoactive intestinal peptide receptor 1)
- SSTR4 (somatostatin receptor 4)
- MT4 (metallothionein 4)
- PDE8B (phosphodiesterase 8B)
- RIN2 (Ras and Rab interactor 2)
- POP1 (POP1 ribonuclease P/MRP subunit)
- NUDT11 (nudix hydrolase 11)
- DLGAP5 (DLG associated protein 5)
- ATG16L1 (autophagy related 16 like 1)
- SPEF1 (sperm flagellar and cilia associated 1)
- PRPF38B (pre-mRNA processing factor 38B)
- KRT1 (keratin 1)
- TBX3 (T-box transcription factor 3)
- ADAMTS1 (ADAM metallopeptidase with thrombospondin type 1 motif 1)
- HMGB2 (high mobility group box 2)
- AXIN1 (axin 1)
- TUBA4B (tubulin alpha 4b)
- GPATCH3 (G-patch domain containing 3)
- KRI1 (KRI1 homolog)
- ST6GALNAC2 (ST6 N-acetylgalactosaminide alpha-2,6-sialyltransferase 2)
- CDCA3 (cell division cycle associated 3)
- INE1 (inactivation escape 1)
- ART1 (ADP-ribosyltransferase 1)
- GNG4 (G protein subunit gamma 4)
- VSIG10 (V-set and immunoglobulin domain containing 10)
- REV1 (REV1 DNA directed polymerase)
- S1PR4 (sphingosine-1-phosphate receptor 4)
- LRP5 (LDL receptor related protein 5)
- CETN1 (centrin 1)
- ABCA3 (ATP binding cassette subfamily A member 3)
- PPARG (peroxisome proliferator activated receptor gamma)
- CCZ1 (CCZ1 vacuolar protein trafficking and biogenesis associated)
- LY6G6D (lymphocyte antigen 6 family member G6D)
- GRAMD4 (GRAM domain containing 4)
- CDC42EP1 (CDC42 effector protein 1)
- HJURP (Holliday junction recognition protein)
- GREB1L (GREB1 like retinoic acid receptor coactivator)
- TAF5L (TATA-box binding protein associated factor 5 like)
- SCHIP1 (schwannomin interacting protein 1)
- HAS2 (hyaluronan synthase 2)
- ABCG4 (ATP binding cassette subfamily G member 4)
- TOE1 (target of EGR1, exonuclease)
- PPT2 (palmitoyl-protein thioesterase 2)
- ERO1A (endoplasmic reticulum oxidoreductase 1 alpha)
- KIAA1549L (KIAA1549 like)
- RAI14 (retinoic acid induced 14)
- SHPK (sedoheptulokinase)
- LY6G6C (lymphocyte antigen 6 family member G6C)
- RHOBTB1 (Rho related BTB domain containing 1)
- LOC100127972
- AQP8 (aquaporin 8)
- NPY (neuropeptide Y)
- FOSL1 (FOS like 1, AP-1 transcription factor subunit)
- LIF (LIF interleukin 6 family cytokine)
- PPP6R3 (protein phosphatase 6 regulatory subunit 3)
- KIR2DS1 (killer cell immunoglobulin like receptor, two Ig domains and short cytoplasmic tail 1)
- INCENP (inner centromere protein)
- FOXK2 (forkhead box K2)
- PPIP5K2 (diphosphoinositol pentakisphosphate kinase 2)
- TACC3 (transforming acidic coiled-coil containing protein 3)
- LMNB1 (lamin B1)
- OTUD3 (OTU deubiquitinase 3)
- KIFC1 (kinesin family member C1)
- RRS1 (regulator of ribosome synthesis 1)
- ANXA2P1 (annexin A2 pseudogene 1)
- PWP2 (PWP2 small subunit processome component)
- INHBB (inhibin subunit beta B)
- KCTD3 (potassium channel tetramerization domain containing 3)
- CDCA8 (cell division cycle associated 8)
- PAK1IP1 (PAK1 interacting protein 1)
- DBF4 (DBF4-CDC7 kinase regulatory subunit)
- GPX2 (glutathione peroxidase 2)
- PMPCB (peptidase, mitochondrial processing subunit beta)
- IL17RA (interleukin 17 receptor A)
- PLK1 (polo like kinase 1)
- POU5F1B (POU class 5 homeobox 1B)
- BUB1B (BUB1 mitotic checkpoint serine/threonine kinase B)
- ABHD8 (abhydrolase domain containing 8)
- GPR87 (G protein-coupled receptor 87)
- KLF11 (KLF transcription factor 11)
- CAV3 (caveolin 3)
- SLC66A1 (solute carrier family 66 member 1)
- FOXC1 (forkhead box C1)
- CFAP70 (cilia and flagella associated protein 70)
- GPR3 (G protein-coupled receptor 3)
- ATP8B2 (ATPase phospholipid transporting 8B2)
- PF4 (platelet factor 4)
- RAD54L (RAD54 like)
- AVPR1B (arginine vasopressin receptor 1B)
- ANKRD40 (ankyrin repeat domain 40)
- S100A12 (S100 calcium binding protein A12)
